# ZNF507

Organism: Homo sapiens
Source: CM4AI KOLF21J CRISPRi Gene Perturbation Atlas, Harmonizome

Up-regulated genes (268):
SDSL, CLIC2, PDZRN4, SLC14A1, OSBPL8, RORA, WBP2NL, GRN, KCNS1, SPCS3, MAP3K7CL, TM4SF19, SPNS2, PAG1, MZT1, C12orf71, HOMER2, OXGR1, RSPO2, MAGIX, C11orf16, SMIM38, TPPP, LRRC3, TRHR,
TMIGD1, USP48, FXYD2, KCNA6, TMEM154, CASQ1, GTF2IRD2B, ANKRD36B, AKAP7, TMEM190, CAMK2B, RGS4, NPIPB6, TXNDC12, ZNF578, ACP3, LOC122526780, AKAP10, CADM1, SCARF1, PLEK2, RNASE1, GRK1, HTR6, QNG1,
H3C1, PCDHGB3, TERB1, FSCN3, CHIT1, VWF, EFCC1, TSSK6, SLC4A2, LRRC15, AMBP, CYP2D6, SAA4, ZNF540, OR2A42, SPI1, CLEC2L, SPINT2, CXCL14, DEFB134, IRGM, LURAP1L, SLC28A1, OOSP3, CCDC17,
GLYCTK, PENK, DTHD1, WFDC9, FLNA, AOC2, MYOZ2, SPN, EXTL1, NF2, OGFOD3, C2CD4A, SLC27A4, BIN2, LCP1, ADAM7, UNC5CL, ACTL10, ASCL5, ANGPTL7, H2BC3, ERICH4, CPSF4L, CYP1A1, MYBPHL,
ARR3, UQCRC2, ADRA2A, IRX1, CAPN11, CD28, IGFL3, GLRX3, LIPJ, AKR1D1, NMRK1, IZUMO4, SAMD5, TRIP6, CXADR, TEX52, CST7, SCAPER, CDHR4, DOK3, TCFL5, OLFML1, DHRSX, THSD8, SMIM41,
BTBD19, TCP11, CFAP141, MS4A7, TAS2R10, IMPG2, GNRH2, PPP1R2B, GALNTL5, SPINK9, ZBED6, RASAL3, TXNDC2, LIN52, PIAS1, KRTAP5-11, FAM43A, UGCG, ITIH2, CD276, EBF2, MED28, TRIM61, RHCG, ASAP3,
SEMA4F, NLRP6, IFITM5, FABP7, OTX1, NRL, GBE1, IGIP, ODC1, SUMF1, SMKR1, ZNF608, MPZL2, PSPN, VTCN1, CYB561D2, SLC39A12, ABCG8, KCNC2, OPTC, SPOCK2, VTI1A, GLRA3, TMEM35A, NKX3-1,
SH2D6, ITGAM, RASSF10, GATB, MADCAM1, EPSTI1, AMIGO1, SV2C, SNAPC2, SPG21, LEKR1, MYCBPAP, GPR183, UTS2, SLC5A1, OR2A12, ZNF410, TLCD2, FBXO15, VSIR, GSAP, PCDHGA1, SPINK6, CYFIP1, RNF222,
KCNT1, GMFG, CYP2C8, PRDM6, DCAF4L1, MINDY4B, EGR2, C17orf113, VAX2, ZNF274, HSPA1L, PRRT1B, GALNT15, LOXL4, LIX1, SPATA9, PRR29, LANCL3, TMIGD3, METTL21C, PPP1R3C, PAGE4, ZNF703, ANKRD12, OR51M1,
JAML, RNF227, PIRT, IQCC, KAZALD1, CNDP1, GPRASP3, ABCB4, IL21R, TMEM234, SNTN, CCDC158, SCN2A, PDIA2, FMOD, FOSB, SELPLG, GPR82, ACE2, CCER2, TM6SF1, OR51I2, ZNF404, MATCAP2, CACNA2D4,
ABCC2, SLFN12L, CUTA, RAG1, ZFPM2, SARS2, COMMD4, CIART, OR14A2, ZNF843, AKAP14, S100Z, HIGD1C, PLD4, NPM2, KANK4, MOG, KCNK4
